# phenindione

Organism: Homo sapiens
Source: Harmonizome dataset LINCS L1000 CMAP Chemical Perturbation Consensus Signatures
Set type: small molecule perturbation
Association: gene-small molecule associations by differential expression of gene following small molecule perturbation
Measurement: gene expression by L1000 assay

Increased expression (4):
STAT5B IFNAR1 EED MPHOSPH8

Decreased expression (1):
NOS3
